# Actinomycin-D

Organism: Homo sapiens
Source: Enrichr library LINCS L1000 Chem Pert Consensus Sigs
Set type: genes differentially expressed after treatment with a drug or compound
Resource: https://maayanlab.cloud/sigcom-lincs/#/Download

Up-regulated or higher (246):
SELENOP, GPM6A, HACD2, SULT1A1, RBP1, RGL2, TSPAN13, ALDOA, SRSF1, SULT1A2, KDM5D, TXN, STOM, PGGHG, B4GALT6, AP3S1, COL4A5, DPY19L1, CLIC1, GAD1, SH3BGR, LSR, CADM1, LUM, ITGAE,
RUBCNL, TMEM50B, ARHGAP44, IFITM2, DDOST, IDH2, SUCLG2, CAPG, GNAI2, ERAP1, P4HA1, ARL3, ROBO1, TNNC1, LAMP5, MSX1, KCNJ2, EFEMP2, GLO1, PAMR1, COL18A1, DDAH2, ACKR3, CALD1, RHOBTB3,
STC1, ALDH5A1, PIH1D1, COL5A2, KRT19, YWHAZ, CXADR, WIF1, FABP5, SLC39A4, UGP2, GPR37, BLNK, PLLP, HEXA, IDS, SCAMP1, GCG, NPDC1, DAZAP2, CPM, TMEM231, CHN2, IGFBP5, PCYOX1,
ADD3, EGFL6, RCN2, MYCBP, AOX1, CHGB, SPARC, NUPR1, CA4, SOX17, PXMP2, NDUFB5, CTSV, MAGEA12, DECR1, CASP2, DIRAS3, TP53I3, SH3BGRL3, SSR3, PFKL, LAGE3, COLEC12, MT1M, FAM162A,
TCTN3, LTBP1, IFITM1, EIF2S3, NREP, SERPINE2, SCD5, AIDA, DPYSL3, GDE1, SCNN1A, PLOD2, LANCL1, MAGEA6, ATRAID, ID3, GNG10, TPPP3, CLCA4, SCARB2, SLC4A4, ACLY, PDE1A, ATP5F1E, WLS,
PIGT, CIB2, CAPZB, EIF5A, TUBA1A, CNBP, PRDX2, MFAP2, OLFM4, TMEM47, MT1F, CTSC, CARS2, TMBIM6, PLVAP, TFDP1, MECOM, MAB21L2, COL1A2, CRELD1, PDIA3, ITM2C, ASRGL1, CD99, SELENOW,
SLC35E3, PBLD, UQCRQ, MAOA, ISG15, TMEM14B, ATP6AP2, REG1A, SCG2, TPGS2, IFI6, SERPING1, BSG, EXPH5, RAB25, HSD11B1, PERP, COL3A1, TMSB15A, MXRA5, METRN, AP2M1, POSTN, CAP2, RPS4Y1,
PLPP1, EIF1AY, PLPPR4, AHCY, MAGEA3, PLA2G2A, IFITM3, OPHN1, PRAME, IGFBP2, CKB, IGFBP3, KRT8, ATP1A2, SCD, IFT57, CEP70, APOB, TMEM230, NUTF2, TMT1A, CETN2, FKBP1B, ATP1B3, SST,
DKK3, EDN3, GALNT12, CLCA1, UBL5, PLXNB1, FHL1, MT1E, CYBRD1, HMGA1, SDC2, FGFR3, TSPAN7, NUDT21, BAG6, GNAS, PAICS, PGK1, MEIS1, RARRES2, NEBL, FGF9, ST14, ACYP2, HSD17B4,
MOXD1, SLC26A3, LGALS1, GSTA4, FABP1, GLUL, TMEM259, MGST3, BCAP31, MMP12, ENPP2, PPIC, GRIA2, APLP2, FOXF1, THY1, BZW2, APOA2, PCK1, MDFIC, NRCAM

Down-regulated or lower (248):
ABCF3, ACBD3, ACSL1, ADNP, ADO, ADORA2B, ARHGEF2, ARID4B, ATXN7, AUTS2, AZGP1, BAG3, BANP, BASP1, BCL10, BCOR, BHLHE40, BIRC3, BTG1, BUB1, CALML5, CCDC59, CCNA2, CCNB2, CD55,
CDC25A, CDC25B, CDC42EP3, CDCA4, CDK7, CDKN1B, CEBPB, CEBPZ, CEP170, CGRRF1, CHD1, CHERP, CHIC2, CHORDC1, CHTOP, CREBBP, CRISP3, CSRP1, CTBP2, CTNND1, CX3CR1, CXCL1, CXCL14, CYP1B1, DBF4,
DDIT3, DDIT4, DEGS1, DLGAP5, DNAJA1, DNAJB1, DTL, DUSP5, DUSP7, EGR2, ENC1, EPHA2, EZH2, FBXO5, FHL2, FOSL1, FOXJ3, FOXO1, FOXO3, FUT8, GABRP, GAREM1, GDF15, GEM, GEMIN4,
GNE, GOLGA4, GSPT2, GTF2B, GZMA, GZMK, HAUS3, HMGCS1, HMOX1, HNRNPA1, HSPA1A, HSPA6, HSPA8, HSPH1, ICE1, IER2, IER3, IER5, IFRD1, IGFBP4, IMP3, IRS2, JCHAIN, JMJD6, KAT6A,
KIF14, KIF18A, KIF23, KIF2A, KLF10, KLK5, KLK6, KRT14, KRT15, KRT17, KRT23, KRT7, KRT81, LIPT1, LMNA, LTF, MAFB, MARCKS, MCM10, MED13, METTL18, MGAT2, MID1IP1, MIS12, MLPH,
MMP7, MNDA, MPRIP, MRM3, MTF2, MTHFD2, MYBL1, MYC, NDC80, NDEL1, NET1, NFKBIA, NKX3-1, NNMT, NOAZFP, NOL11, NOP56, NPY1R, NRBF2, NRIP1, NTRK2, NUP50, NUP58, NUP62, NXT1,
OPN3, PACSIN2, PANK2, PARP2, PCGF1, PCNA, PDLIM5, PDZK1IP1, PELO, PFKFB3, PHF20, PHLDA1, PLK2, PLXNC1, POMZP3, POU2AF1, PPP2R2A, PRPF3, PTX3, RAE1, RANBP2, RAP2B, RBM15, RGS2, RHOB,
RIF1, RIN2, RNF111, RNF19B, RNF4, RNMT, RPP38, RRP15, RRS1, RUNX3, RYBP, S100A12, SACM1L, SAP30, SAV1, SCAF8, SCGB2A2, SEC24B, SEMA4C, SERTAD2, SIRT1, SLC3A2, SLC7A1, SMAD1, SMAD7,
SMCO4, SOCS1, SOX9, SPRY2, SRGN, STIL, SUCO, SUPV3L1, SUV39H1, TAF5, TASOR2, TBC1D8, TBP, TCN1, TFAP2C, TGDS, TIMM9, TIPARP, TLE1, TLE4, TMEM11, TMEM176A, TMEM176B, TMEM39A, TMX4,
TSPYL5, TXLNA, TXNDC9, UAP1, UBE2C, UPP1, USP1, USP22, USP7, USPL1, VCAM1, VCPKMT, VRK1, WT1, XBP1, YY1AP1, ZBTB11, ZC3H12A, ZCCHC8, ZNF12, ZNF146, ZNF217, ZNF267
